Organism: Homo sapiens
Source: BioGRID ORCS
Library: Avana (CRISPRn, knockout, Cas9)
Format: Pool, negative selection
Genes scored: 17670
Analysis: CERES
Hit criterion: Score.2 (FDR) < 0.05
Study: Meyers RM (2017), PMID 29083409

Hits (1906):
RAN, CDC123, PSMB3, EIF2S1, CHAF1B, RRM2, RPL23, PSMD14, BUB3, UTP4, TBC1D3C, SS18L2, DPAGT1, SNRPF, PSMD7, YRDC, KIF11, VCP, PRELID1, PSMA3, SNRNP200, SNRPB, ATP6V1B2, EEF2, SRSF2,
MASTL, SNRPD1, SARS1, CDK7, FARSB, NUDT21, TOP2A, SPC24, ANKLE2, POLR3A, RNGTT, RPL4, MYC, PSMB6, DONSON, RPL12, RUVBL1, POLR2L, ATP6V0C, CCT4, KPNB1, GINS2, CHEK1, SF1, VPS25,
CCND1, RPS11, LUC7L3, PSMA6, PSMB5, LRR1, RPL37, SMU1, COPB2, PSMA1, TXNL4A, YARS1, WDR82, HNRNPK, POLR2B, CDK1, SBDS, PSMB4, AARS1, UTP15, RACK1, CDCA8, TRMT112, CDC20, PSMD4,
WEE1, CCT3, POLR2I, LSM2, NCAPG, PCNA, PCBP1, XAB2, ELOB, ZMAT2, DBR1, PRPF8, WDR43, XPO1, PSMA7, CHMP6, POLR2E, PCBP2, DYNLRB1, POP5, FAU, AIRIM, PHF5A, DDX49, CDC45,
TRNT1, PRPF19, SF3B4, SF3A1, RABGGTB, THAP1, NELFB, SRBD1, SOD1, RPS20, PAFAH1B1, SFPQ, KIN, INTS9, ECD, PFDN2, DAD1, TBC1D3H, RRM1, RPS6, RNPC3, DDX56, SBNO1, ZPR1, POLR1C,
NEDD1, ORC6, ATP6V0B, GEMIN5, CDC16, KARS1, DNAJC17, SDE2, TARS1, RFC3, RPP21, POLR2D, PSMA5, ETF1, CHMP4B, DDB1, NCBP2, RUVBL2, SRSF7, TXN, MED30, RACGAP1, POLR2J, SRP14, RFC2,
HYOU1, INTS11, ALG11, CDC5L, PSMA2, POLR3K, EIF3CL, NIP7, MMS22L, MAK16, SUPT5H, RPAIN, PLK1, CLTC, NARS1, CDC27, SLU7, NFS1, RBM22, EIF2B3, RSL24D1, YPEL5, HAUS1, MCM2, RPL11,
DTYMK, CIAO3, PRPF38B, EIF4A1, NCAPD3, SUPT6H, RPA1, DUT, RBM8A, KANSL3, MARS1, COPB1, RPA3, POLR2C, DARS1, SRSF3, ISCU, VHL, ANAPC11, MED17, SAE1, MED8, PRPF31, TANGO6, ZNHIT2,
QARS1, PDRG1, NACA, ATP6V1A, PRPF38A, RPS29, RPS8, SNAPC3, DCLRE1B, PPP2R1A, ELP5, BRF2, LTO1, ESPL1, SNRPA1, POLE2, RSL1D1, PUF60, SNRNP25, GSPT1, CFAP298, TAF5, SMG1, RBM25, POLR1E,
NUP43, UBE2M, ACTL6A, RPS15A, RPL9, SEC61A1, INTS3, PSMD3, NVL, POLD3, NOP58, TIMELESS, PGD, PFDN6, RPL10A, RABGGTA, IK, CDC7, CDC23, GINS1, PRIM1, TINF2, SF3B5, RPL32, PSMA4,
SNAPC1, PCF11, PRPF6, POLR2A, DTL, MDN1, RCC1, ATP1A1, DDX10, RPS13, TCP1, TSG101, MTBP, EIF3I, XRCC6, IARS1, LSM7, NOP56, DDX41, DHX37, GTPBP4, RPA2, XRN2, PSMD1, SNW1,
SMC3, EIF3A, YJU2, NSF, INTS6, BMS1, SAP18, CPSF4, SF3B3, RPS3, PDCD11, PSMC3, PDCD2, SAP30BP, ATP2A2, MIS18A, ALG2, CUL2, COPS8, NUP93, ATP6V1G1, SLC39A7, RPLP0, UTP20, RPL24,
DYNC1H1, NUP133, RPL8, NOP16, NEDD8, MED11, NIFK, NHLRC2, ELP1, HSPE1, HAUS5, TBCB, SF3A2, EIF5, CENATAC, DNM2, TSR1, NMD3, RRS1, PRMT1, DHX8, CNOT3, RBM39, PPP1R2, TRAPPC4,
TAF1C, PTPN23, RPS19, RPL7A, SMNDC1, UFD1, PSMC6, URB1, NCBP1, DCTN6, YARS2, CENPK, GAPDH, RPAP1, TRAPPC3, RAE1, GINS4, RBM17, BUD31, COPS6, SEC13, TIMM10, HSPA9, DDX54, BIRC5,
USP5, RPS9, ANAPC4, CCNH, SETD1A, SMARCB1, DDX55, ELP6, UBTF, RPL13, NDC80, ZNF830, WDR18, CDAN1, NOC3L, CCT2, DHDDS, SOD2, CTCF, ROMO1, KTI12, CHERP, NRBP1, HEATR1, RPS16,
U2AF2, ERH, HNRNPC, CRCP, NAA50, PSMD13, EEF1A1, NOL10, CENPW, TTC27, TUBGCP2, TRAPPC1, ISY1, ECT2, STRAP, EIF1AD, SRP54, MMS19, PRC1, GRPEL1, SNU13, USP7, GBF1, NUS1, MCM4,
INTS1, RAD21, CHD4, U2AF1, GPN1, RPL18, RPLP2, KRR1, LSM8, ELP3, AURKB, LYRM4, CSTF3, GUK1, FBL, LSG1, CIAO1, HINFP, MTREX, RPL27, SNRPD2, IMP3, HMGCS1, RPL5, ATP6V1F,
POLE, SMC2, WBP11, EXOSC6, PSMG4, CCT5, GTF2B, HARS1, PAXBP1, URI1, MDM2, COPS5, TBCC, EIF3B, EPRS1, RPL18A, PPWD1, PSMD6, EIF3E, BRIX1, ARMC7, PPP4C, SNAPC5, PSMC5, TERF2,
HNRNPH1, CARS1, CENPN, RAD9A, DCTN5, PPA1, RPL19, CKAP5, RPS24, USP36, UBE2D3, SPC25, NOB1, SMC4, RPL35, CLP1, GINS3, MTOR, AFG2B, THOC1, RPL17, GNL2, UBL5, CMPK1, SCFD1,
CHAF1A, RPL31, SRP72, CSTF1, SASS6, SPOUT1, WDR12, RRP12, KIF23, PAM16, CSNK2B, DYNC1I2, RPP40, SOCS3, EFTUD2, POLR1A, TMED7, TRRAP, CHMP2A, VARS1, BUD23, RCL1, SENP6, SNRPG, RAD17,
ARGLU1, RPS25, THOC7, FCF1, PWP2, PRMT5, TAF6, USP8, RPS18, POLR3H, BRD4, UBR4, KRI1, CEBPZ, RPL6, SNRPC, GTF2A2, NELFA, EBNA1BP2, PELP1, CWC22, CDC6, INTS5, IPO7, GPN2,
MED1, WDR75, AFG3L2, EXOSC4, AKIRIN2, CDK9, BCLAF1, CLNS1A, PRPF40A, EXOSC10, LONP1, EXOSC8, TTI2, EIF3G, CDT1, GARS1, U2SURP, CTNNBL1, RPN2, SYF2, MCM5, IMP4, GTF2E1, MED22, RPL3,
NOL9, DPH3, MTPAP, SNRNP70, USP38, TRAPPC11, AQR, RMP64, TRIAP1, AURKA, WDR77, RPS3A, TUT1, CACTIN, NOL6, CDC42, HAUS4, PCID2, DDX24, SF3B1, IPO9, ZC3H18, ARL2, WDR55, EIF3M,
TICAM2, GPN3, TICRR, RPL27A, POLR3B, SNRNP27, TAF7, RPS17, BANF1, ANKRD20A2P, TARDBP, PAK1IP1, CSE1L, CIAO2B, PSMD2, RPS28, WARS1, OSGEP, EWSR1, NUP85, CRKL, PWP1, RPS27A, NDOR1, RPL7,
PPP1R10, WDR74, HNRNPU, CPSF1, NUF2, C19orf53, MPHOSPH10, SART3, ILF2, ZMAT5, MNAT1, TAF1D, RPS14, SNAPC2, ARIH1, FNTB, SUPV3L1, GGPS1, DMAP1, JAZF1, RPL26, WNK1, HAUS6, TAF8, H3C15,
RPL36, AHCTF1, SYS1, EIF4A3, TPX2, CCNK, NUP88, SF3A3, AP2S1, RPE, INTS12, NOC4L, CRNKL1, IARS2, SPDL1, TOMM22, PSMD11, DDX20, TFIP11, AFG2A, FOXD4, KATNB1, ST20-MTHFS, FAM86B1, HIRA,
CNIH4, MIS18BP1, TMEM258, DDX18, MAT2A, BUB1B, DHX15, NPAT, METTL16, POLR2K, POLR1B, BORA, DDX27, SON, HAUS3, UPF2, CAPZB, DDX47, WDR3, SUGP1, ILF3, MOCS3, BUD13, SNRPE, POLR1H,
SRFBP1, RPN1, SRRM1, HSPA14, RANGAP1, HYPK, NCAPH2, ABCE1, PIK3C3, MCM6, PREB, UPF1, VPS13D, SSRP1, TRAPPC8, WDHD1, SOX10, ANAPC2, MFAP1, PMPCB, RPP30, SEH1L, THOC3, UBE2I, TONSL,
RPS12, NAA15, PPAN, POLR1F, PABPN1, PSMC1, HDAC3, TPT1, FDPS, SNRNP35, PRELID3B, MED6, FBXO5, NOP2, DHX33, RPL14, EIF2B2, ACTR6, UBA2, ACTR1A, RIOK1, BRCA1, TOP3A, RPL38, BYSL,
INTS7, ISCA2, RNF4, DNAJC11, UBR5, EEF2KMT, RPP14, CDK12, RBMXL1, DNAAF10, NAT10, NRDE2, PLRG1, KAT8, PHB2, NUP107, PGS1, SLC7A6OS, EXOSC3, MCM7, UBA3, NAE1, TUBGCP4, PPP2CA, RBBP6,
TOPBP1, TOP1, TERF1, ZBTB11, SMN2, EIF3D, SHQ1, RPLP1, MVD, CEP192, ICE1, NUCLEOLIN, EFL1, MED26, SNRPD3, ZMYND8, GGTLC2, DHPS, TRAIP, HSPA5, TAF10, RRP1, ABCF1, WDR5, PPIL2,
TUBB, EIF6, ELP2, USPL1, EIF4G2, ORC1, SGO1, PLK4, PMPCA, PKM, HAPSTR1, RPL23A, PHAX, DDX42, GEMIN6, COPS4, TNPO3, C3orf38, GTF3A, MAPK1, TIMM23, OGDH, RPP38, NXF1, HSPD1,
COPZ1, CFDP1, TAF3, PSMD12, MAU2, FNTA, UBAP1, SF3B2, MED4, GPS1, PSMB7, PNN, EP400, RPAP2, SNF8, TLN1, IPO13, PLA2G10, FMC1-LUC7L2, LSM6, CDC73, UFM1, RBBP5, EP300, PDS5A,
CDK2, NCAPG2, ATP6V1E1, TTC1, CPSF6, CIAPIN1, INTS4, ALG14, HNRNPM, RPF1, GEMIN4, DDX11, ARFRP1, YEATS4, TTF2, ACTR2, NPLOC4, POLR2G, CTDP1, TBCD, PEA15, COPS3, DDX51, DCTN2, WDR7,
NLE1, CDC37, RFC5, ZSCAN20, NUP98, PHB1, COPA, RBBP8, INCENP, POLR2F, PMF1, PSMG3, GTF2E2, ALDOA, CYCS, RPS15, CDK11A, CCNB1, PAGR1, POLR3F, SGF29, NUDCD3, SRPRA, VMA22, RBM48,
CPSF2, GTF2H1, NOP10, SFSWAP, ATR, CCT8, ZC3H8, SRSF11, PPIL4, UBE2L3, TUBG1, ENO1, ZNHIT6, KIF18A, RPL34, OIP5, KCMF1, ANAPC13, CDIPT, POLA2, TSEN54, ACTR8, CEP43, RTTN, VPS41,
CNOT2, EXOSC2, POLR2H, MCMBP, ANKRD49, PDAP1, TXNRD1, RNPS1, SMG5, TSEN2, SACM1L, NUP155, UROD, NELFE, TFRC, JMJD6, NFYB, TNNT2, LETM1, XRCC3, WAC, ZW10, URB2, GNL3, RPL28,
GALP, CINP, TBL3, EIF2B1, RBM42, DLST, UBC, ARMC5, SEC61G, GTF2F2, RPS5, CDK6, CENPA, PRPF4, DNM1L, GOT2, CDK4, PRPF3, IPO11, TAMM41, SIN3A, FDFT1, NUDC, YKT6, LINC03124,
CHCHD1, CPSF3, PTBP1, PI4KA, PTPA, TAF1B, SMG6, TTK, NUP62, COX7C, RBBP4, NSA2, NAPA, TOMM40, STX5, YY1, SRSF1, FERMT2, H2BC11, SNIP1, NHP2, MED28, MRPL57, POLR3D, MRTO4,
RBM19, DDX21, RPS7, BANP, RPS2, RGPD6, PPP2R3C, PSMG1, RBM14, BRAF, AP2M1, SNAPC4, LCMT1, ALG1, PHF12, BOP1, CWF19L2, NAA25, STIL, LARS1, PSMB2, EIF3F, BRAT1, RRP15, NSMCE3,
DDX23, CCDC59, POLD2, CHORDC1, NOL11, ESF1, RNMT, CTU2, METAP2, TEDC2, RPL15, PPP1R8, ERCC2, VPS37A, BCAR1, HSD17B12, SDHD, LSM3, URM1, DDOST, PFN1, TIMM44, SMARCE1, HMGCR, SUPT16H,
ISG20L2, SEM1, BRF1, ZNF207, TEDC1, VRK1, MED9, DR1, HAUS8, GTF2A1, PPIH, CDC40, UBA5, FAM25G, PTK2, GRWD1, KRABD5, NOL8, POLD1, CHMP5, SYMPK, OR4F4, CCDC174, PC, DOLK,
NOP14, ICE2, HARS2, CCT6A, EMC3, DCTN3, CHCHD4, VPS18, NUP153, NCAPD2, TIMM13, RFT1, AATF, HECTD1, DNAJC9, MCM10, MARS2, NDUFAB1, ELOA3BP, ANLN, MED20, UBAP2L, TEX10, POP1, HJURP,
DDI2, SKP2, FARSA, YBX1, POLR3C, NOL7, LTV1, KEAP1, SDC1, CCNL1, VCPIP1, WDR73, PPP1R7, SPCS3, ATP5MF, SRPRB, RPL37A, TPR, CHTF8, ZNF593, OSTC, RRP7A, MYBBP1A, CCDC86, DHX9,
ZNF492, OR11H1, NFKBIE, ACTR10, GOLGA8K, GABPA, PSMD8, MVK, DNAJA3, NUP205, TBC1D3B, TCOF1, ZNG1B, NSMCE1, UTP11, RPF2, CTPS1, TACC3, NUCB1, POLR3E, FSAF1, XRCC5, ACACA, INTS10, OLFML3,
RPL7L1, COX17, NOP9, DUSP4, EIF4B, ADRM1, MRPL53, WDR70, MCM3, ANAPC1, MITF, ARCN1, CCNA2, ZNF574, MLST8, RNASEH2C, FAM32A, RPRD1B, TAF2, SKP1, H2BC6, GSTT2B, TUBGCP5, ZNF407, EIF2B5,
POTEG, NFYC, PAF1, SKIC8, DENR, KLC2, BDP1, EIF3H, VMP1, MAD2L2, CRLS1, GTF3C1, WDR48, CLSPN, PNKP, EGLN1, LENG8, MRPS21, NUBP2, TRAPPC5, LSM4, MRPL21, TIPRL, NUTF2, PTPMT1,
CNOT1, SART1, RPAP3, NUBP1, DNAJC8, FIP1L1, FNBP4, MED21, SPCS2, GFER, ZNHIT3, ESS2, PPP4R2, INTS8, EXOC3, SSU72, SPRTN, EIF2S2, PELO, TTI1, NCAPH, PSME1, EEF1G, PPP1R11, VMA12,
CBFB, MAD2L1BP, PPP6C, ATRIP, OTOP1, ACLY, RNF20, HNRNPL, MRPL10, PSMB1, ANAPC5, KIF20B, LCE1C, SF3B6, MIS12, KRTAP5-7, XPO5, ACIN1, UTP3, CENPE, TSPYL5, PDCD7, KANSL2, AAMP, DIS3,
HSF1, EXOSC5, PDCD6, SPATA31A6, NIPBL, BOLA2, ELL, MAGOH, UQCRH, THOC5, HUS1, VIRMA, EXOSC7, UBE2O, PGAM1, CHMP3, PYM1, NUP214, ELAC2, CDC26, TMSB10, VPS33A, KMT2D, RNF14, EIF4E,
WDR46, ZBTB17, NOL12, AQP7, SRCAP, NPIPA1, SNUPN, SRSF6, QRICH1, KCTD5, TUBGCP6, KRT10, TBCE, H3C13, SRP19, KAT5, FBLIM1, ATP5F1E, USP37, GLE1, ALG1L1P, EIF2B4, CENPT, UBE2N, CMTR1,
CENPC, MCM3AP, RBM28, USP17L5, BRD2, TMA16, SRP9, MAD2L1, ACD, THG1L, SRRM2, ZNF335, TGS1, TXNL4B, CCAR1, TARS2, TPI1, CHMP7, COG2, KIF14, MRPL18, IFITM3, UTP23, ZBTB35, PDPK1,
RPL41, ARGFX, ANAPC15, RIOK2, TBX2, EIF5A, COX5B, NPM1, RUMY2, RAC1, GTF2H2C, RAD51, NOC2L, SAP130, BRCA2, H2BC4, CENPX, NUP54, POU5F1B, NKAPD1, CDCA5, ZWINT, GLRX5, RPS23, MRPL4,
TKT, SUDS3, ARID2, RANBP2, EIF1, THAP11, H2AC20, NOTCH2NLA, 729574, DOHH, BARD1, EXOSC1, TOE1, NUP160, ANKRD17, INTS2, INTS14, ABT1, NR2C2AP, ZBTB7A, RPSA, OR4K1, CSH2, UTP18, RTF1,
FXN, MED18, EMC1, KIF18B, SMARCA5, FEN1, RPTOR, BAP1, SNRNP40, H2BC13, COASY, MED24, SARNP, GMPPB, METAP1, PGP, ATP6V1H, SINHCAF, KANSL1, DPY19L2, KNTC1, GJA3, MED7, SOX9, CEP85,
ZNF468, WDR25, RPL36AL, COPG1, RHOQ, ATP6V1C1, RPL29, NAF1, ZNF254, LYPD2, TMEM127, NGLY1, PPME1, MSTO1, DICER1, SRP68, STRN, TTC4, PPP1R12A, RARS2, RTCB, TUBGCP3, COX15, TFDP1, ELP4,
GOLGA6A, VPS45, RPS19BP1, RRN3, GTF3C2, SDHC, WDR26, SREK1, E4F1, LOC7795, SDHA, AGAP6, SLC25A1, NFE2L1, PPIA, CENPH, MRPS23, INTS13, DIMT1, NOPCHAP1, STX18, AHCY, DHX16, PRKRIP1, TRMT5,
RMI1, LRPPRC, MRPS11, VPS72, MZT1, ZCRB1, TBCA, TXNL1, PSMC2, UBE2C, EIF4G1, KLHL11, CSNK1A1, POC1A, PPIL1, ATP5F1D, RARS1, BCCIP, RCOR1, PRR5-ARHGAP8, VPS28, CTR9, OR4M2, GEMIN2, CUL1,
TSEN34, TMED2, COQ2, STON1-GTF2A1L, NPB, TIPIN, SPTLC1, BUB1, YTHDC1, RCC1L, YEATS2, PAN2, MRPL27, MRPL33, NDC1, NMT1, PPM1E, REV3L, DSN1, ATL2, KRTAP4-2, STAMBP, TRIP13, EDAR, SUPT4H1,
SURF6, SRSF10, H2AC4, CYC1, CDK13, SUMO2, MRPL55, ARPC3, SETDB1, YAE1, PKMYT1, NDUFS5, TMX2, DDX6, PES1, GCN1, GTF2H4, C16orf86, DCTN4, HMGA1, ZNF281, CSDE1, FDX1, OR8A1, FASN,
RBM5, UAP1, INTS15, SLC9B1, MRPS35, CYB5R4, TFG, ZFP69B, SKA3, RTRAF, GOSR2, GOLGA6L1, STAT5A, RFC4, SLC25A10, BPTF, ZNG1C, LSM12, UBXN4, RBSN, TAF12, RAB6A, TRIM49C, PSMG2, LINC02875,
PTCD3, CRIPTO, ZNG1E, METTL3, PPY, ADCY3, CDKN2AIP, RBAK-RBAKDN, CTAGE9, ARHGEF5, SDHAF2, LIAS, MAEA, OR2T3, PPP1R15B, ZNF676, RBX1, AK6, NFATC2, GAR1, EAF1, SQLE, NPEPPS, MRPS34, DDX52,
ZCCHC9, KNL1, TADA3, CIAO2A, ADAT2, CEP131, TUBE1, ANKS6, KRTAP5-9, THAP12, ASB4, SLC38A2, UBQLN4, TGFBRAP1, MRPL45, ADSL, E2F6, RAC3, ZFC3H1, PALM2AKAP2, USP39, LEO1, EIF5B, DDTL, HNRNPR,
SCD, PDE4DIP, SLC60A1, RNF8, SPDYE1, NASP, OGFR, TIMM22, ESPN, USP1, ABHD11, INS, GLRX3, DNAJA1, PALB2, PRKRA, MED19, PSTK, H2AZ1, NEK2, PPP1CB, CEP152, PPARGC1B, MST1, ZEB2,
RNF40, NFYA, MRPL38, DAXX, SLC35B1, RPL17-C18orf32, IRF4, SCNM1, CHCHD2, SSBP3, MEX3A, OGA, OR4N2, TELO2, FANCM, OR2M3, MRPL39, BOD1L1, KGD4, ZNF317, EIF3L, MIMS1, RAD51C, SLC25A28, CACNB3,
DDX19A, PCED1B, PRRC2A, MED10, TP53RK, TSC2, OR7D4, EXOC2, DUSP10, SLC25A3, UQCRFS1, NDUFB6, LSM11, NOLC1, CCDC74B, VPS51, CWC27, SPTSSA, EXOC8, RSRC2, PSMC4, PPP2R2A, NAA40, EIF3J, CPNE7,
TTF1, DDX46, GTF3C5, UQCRC2, PRPF18, PFDN1, SOX15, GTF3C4, NAA35, SRF, SUGT1, GMNN, HSPE1-MOB4, XRCC2, PYROXD1, MRPS16, PPP1CA, SEC61B, MRPL35, PTTG1, CCDC144NL, DLG1, TPP2, H2AX, PRODH,
POLE3, TMEM183A, ZNF174, EMC4, CPAP, COPS2, HSP90B1, BTF3L4, ZNF236, MRPL43, TRPV3, SRRT, ICMT, SLBP, FIG4, MAPKAP1, ASCL5, POP7, HAMP, SEPSECS, MRPL12, PPIE, TAF6L, THOC6, MTRNR2L8,
DDX19B, NISCH, TMED8, SYT1, SPDYE2, OR1D2, VEZT, INO80, EMC7, GAK, H2BC14, ARPC4, GTF2H5, CFAP20, OR7A10, XRCC4, RBM4, ATP6V1D, KRT8, PEF1, TUSC3, ZNF442, GTF3C6, IFITM2, MRPL15,
DHX29, NOP53, ITGAV, GNB1L, TAF1A, LARS2, MED31, FARS2, HNRNPA2B1, METTL14, DDX59, ACTR1B, COG3, NDUFA2, ETFB, SYNCRIP, UMPS, LAMTOR2, WDR1, GABPB1, MRPS22, SRRD, DPPA5, PTGER3, HCRTR1,
RPS27, AAAS, ZNF559, CHMP1A, NOS1AP, ZNF816-ZNF321P, MRPL2, RPS21, CXXC1, WHAMM, SNRPA, NBAS, EXOC1, PNO1, FBXW11, ELOF1, TOMM20, MRPL54, VAC14, SNAP29, BCS1L, NAPG, RBFOX3, CAPS, CASQ1,
HMGN2, ORC4, ARHGEF7, UNC50, ATP5F1B, OR2T29, UTP25, RRP9, FTSJ3, HS6ST1, KRAS, PPIAL4D, RICTOR, CCNF, FAM133B, MRE11, RAD51D, ATF7IP, CCDC137, KXD1, TIGD1, OR7A17, PMVK, ZNF100, THUMPD1,
ANKRD54, RINT1, BTBD9, PNPT1, NDUFS1, LTB4R2, RHOA, UQCRC1, TRA2B, SEPHS1, C8orf33, FBXO28, ASNS, RNASEH2A, HGS, NDUFB4, DPH2, HNRNPA1L2, DERL2, MED23, ATF4, CFD, MRPL49, IREB2, MRPS24,
DPY30, NDUFB9, CBX1, OR1J1, PIK3R4, RAD52, TBC1D3F, YPEL1, MRPL16, CYFIP1, PRAMEF6, GAS1, ANG, DNAJB6, COX6C, UBE4B, LRRC37A3, TSC1, FOXD3, PPM1G, VPS35, HMGB1, IGSF11, OR2A4, PTPN1,
GPX2, TMEM82, SMC6, BCAS2, MORC2, H2AC8, SEC16A, OVOL2, C1QBP, GARIN5A, EARS2, EXOC4, CYS1, CTBP2, RTF2, BHLHA15, MAX, H3-5, DDN, GEMIN7, EXOC7, MRPS10, TSFM, IFT70A, PBRM1,
HEXIM1, CTSH, CCP110, CENPS, CCL26, TJP1, CNN2, NUDCD2, OR4E2, PRKCZ, OR5K2, ACTB, OSBP, MRPL14, TDP2, RASGRP2, TBL1XR1, MSI2, AUNIP, GADD45GIP1, MRPL17, UFL1, XPOT, SCAF8, TCERG1,
NCKAP1, SENP1, AIP, ASH2L, PPRC1, TM2D2

Screen: Cell-essential genes in C32
To identify gene hits at an FDR < 0.05, ORCS estimated FDRs for the CERES Avana dataset using customized gold-standard positive and negative sets of genes. The custom positive set included genes essential in at least 90% of cell lines in both the CERES Avana dataset (PMID:29083409) and the 10 lines included in Bertomeu et al. (PMID:29038160). The custom negative set included genes essential in zero cell lines from one of the two datasets and in <=10% of the other dataset.
Cells: C32 (Melanoma Cell Line)
Setup: Timecourse, 21 Days
Phenotype: cell proliferation
